Cinacalcet_A-427
Homo sapiens, Harmonizome dataset Tahoe Therapeutics Tahoe 100M Perturbation Atlas

Cinacalcet perturbation in A-427 cell line (Tahoe Therapeutics)

Set type: drug perturbation
Association: gene-drug perturbation associations by differential expression of gene following drug perturbation
Measurement: gene expression by RNA-seq

Increased expression (100):
- TMEM41B (transmembrane protein 41B)
- MMP12 (matrix metallopeptidase 12)
- VMP1 (vacuole membrane protein 1)
- GAPDH (glyceraldehyde-3-phosphate dehydrogenase)
- TXNRD1 (thioredoxin reductase 1)
- JMJD1C (jumonji domain containing 1C)
- SLC2A3 (solute carrier family 2 member 3)
- ITGB1 (integrin subunit beta 1)
- STARD4 (StAR related lipid transfer domain containing 4)
- UBC (ubiquitin C)
- PDK4 (pyruvate dehydrogenase kinase 4)
- VIM (vimentin)
- GOLT1A (golgi transport 1A)
- DCBLD2 (discoidin, CUB and LCCL domain containing 2)
- ATP5F1B (ATP synthase F1 subunit beta)
- EGLN1 (egl-9 family hypoxia inducible factor 1)
- CLTC (clathrin heavy chain)
- RAB7A (RAB7A, member RAS oncogene family)
- ECT2 (epithelial cell transforming 2)
- TMEM123 (transmembrane protein 123)
- NFE2L2 (NFE2 like bZIP transcription factor 2)
- CCNL1 (cyclin L1)
- ERRFI1 (ERBB receptor feedback inhibitor 1)
- DLGAP1 (DLG associated protein 1)
- ETNK1 (ethanolamine kinase 1)
- THOC1 (THO complex subunit 1)
- PEG10 (paternally expressed 10)
- NPC1 (NPC intracellular cholesterol transporter 1)
- NEK7 (NIMA related kinase 7)
- COG5 (component of oligomeric golgi complex 5)
- KLHL24 (kelch like family member 24)
- BCHE (butyrylcholinesterase)
- ZBTB20 (zinc finger and BTB domain containing 20)
- CEP95 (centrosomal protein 95)
- MCL1 (MCL1 apoptosis regulator, BCL2 family member)
- PTPRZ1 (protein tyrosine phosphatase receptor type Z1)
- ARL5B (ARF like GTPase 5B)
- KRR1 (KRR1 small subunit processome component)
- ADAM17 (ADAM metallopeptidase domain 17)
- KDM3A (lysine demethylase 3A)
- CUBN (cubilin)
- DDB2 (damage specific DNA binding protein 2)
- PCNP (PEST proteolytic signal containing nuclear protein)
- USP9X (ubiquitin specific peptidase 9 X-linked)
- MATR3 (matrin 3)
- PDE4B (phosphodiesterase 4B)
- HIVEP2 (HIVEP zinc finger 2)
- ADGRG6 (adhesion G protein-coupled receptor G6)
- IL6ST (interleukin 6 cytokine family signal transducer)
- APBB2 (amyloid beta precursor protein binding family B member 2)
- SMYD3 (SET and MYND domain containing 3)
- NCOR1 (nuclear receptor corepressor 1)
- PREPL (prolyl endopeptidase like)
- MIS18BP1 (MIS18 binding protein 1)
- KHDC4 (KH domain containing 4, pre-mRNA splicing factor)
- HEATR1 (HEAT repeat containing 1)
- FAR1 (fatty acyl-CoA reductase 1)
- BIRC6 (baculoviral IAP repeat containing 6)
- IPO7 (importin 7)
- SMURF2 (SMAD specific E3 ubiquitin protein ligase 2)
- BIRC2 (baculoviral IAP repeat containing 2)
- PCM1 (pericentriolar material 1)
- ARHGEF12 (Rho guanine nucleotide exchange factor 12)
- KLC1 (kinesin light chain 1)
- PPP2R2A (protein phosphatase 2 regulatory subunit Balpha)
- GCG (glucagon)
- TNFRSF10B (TNF receptor superfamily member 10b)
- FBXL20 (F-box and leucine rich repeat protein 20)
- BCAS3 (BCAS3 microtubule associated cell migration factor)
- GMPS (guanosine monophosphate synthase)
- NIPBL (NIPBL cohesin loading factor)
- CMSS1 (cms1 ribosomal small subunit homolog)
- NCAPD2 (non-SMC condensin I complex subunit D2)
- RPL36A (ribosomal protein L36a)
- EIF1 (eukaryotic translation initiation factor 1)
- EIF4B (eukaryotic translation initiation factor 4B)
- ELF2 (E74 like ETS transcription factor 2)
- FAM13B (family with sequence similarity 13 member B)
- PUM2 (pumilio RNA binding family member 2)
- EEF1A1 (eukaryotic translation elongation factor 1 alpha 1)
- AGFG1 (ArfGAP with FG repeats 1)
- XIAP (X-linked inhibitor of apoptosis)
- CDC42SE2 (CDC42 small effector 2)
- PALS1 (protein associated with LIN7 1, MAGUK p55 family member)
- PIK3CB (phosphatidylinositol-4,5-bisphosphate 3-kinase catalytic subunit beta)
- TSNAX (translin associated factor X)
- RSF1 (remodeling and spacing factor 1)
- PATL1 (PAT1 homolog 1, processing body mRNA decay factor)
- TM9SF3 (transmembrane 9 superfamily member 3)
- ABL2 (ABL proto-oncogene 2, non-receptor tyrosine kinase)
- ETV5 (ETS variant transcription factor 5)
- MAPK8 (mitogen-activated protein kinase 8)
- SETD5 (SET domain containing 5)
- UBA6 (ubiquitin like modifier activating enzyme 6)
- GASK1B (golgi associated kinase 1B)
- TAF1 (TATA-box binding protein associated factor 1)
- SRSF11 (serine and arginine rich splicing factor 11)
- MXI1 (MAX interactor 1, dimerization protein)
- ATP2C1 (ATPase secretory pathway Ca2+ transporting 1)
- CDK17 (cyclin dependent kinase 17)

Decreased expression (100):
HSP90AA1, NLGN1, TMSB10, PTMA, DST, ROBO2, PCDH7, RPL23, TPI1, HMGA2, RPS8, RPS3, MYL12B, HNRNPA2B1, CNRIP1, RPL19, SCD, HSP90AB1, FTL, YBX3, PFN1, RPL35A, EHBP1, HSP90B1, NAP1L1,
CBX3, EIF4G1, RNF213, RASAL2, RPS12, RPS19, INTS6, YBX1, RPL13A, ERC1, ERBB4, TAF1D, LRRTM4, EIF5B, RPLP1, PABPC1, HSPD1, RPS27A, RIMS2, ANKRD12, TRIO, TENM3, FSTL5, PRRC2C, NEBL,
RPL36, HMGA1, CELF2, RPL37A, PSMD2, RPLP2, SPTBN1, RACK1, TPM3, PCBP2, REV3L, PACS1, CALR, PSMA7, EIF4A1, L3MBTL4, CDK6, GNAS, RPL8, WNK1, RPL12, ZNF292, EZR, SYT1, ANKS1B,
RPS2, DNAJC5, RABGAP1L, HMGB1, CCDC88A, ANXA2, RPS6, EXOC4, SPOP, TBCA, SF3B2, RPL26, CEP112, CCN2, PTGES3, RPS17, CCSER1, NACA, LRBA, SET, HNRNPU, ZNF804A, AGAP1, DRAP1, RPL27
